Set: ITPR2 knockdown 96h A375
Species: Homo sapiens
Database: Enrichr library L1000 Kinase and GPCR Perturbations
Set type: genes differentially expressed after knockdown, knockout, mutation or overexpression of the named gene
Resource: https://clue.io/

Up-regulated or higher (300):
ABCD1, ABI2, ADAM18, ADAM30, ADAMTS20, ADAMTS9, ADCYAP1R1, ADPRH, ADRB1, AICDA, ALG12, ANGEL1, ANKRD11, AOC2, AP4E1, AP5Z1, APOL5, APP, ARAP1, ARHGAP24, ARHGEF4, ARHGEF9, ARNT, ART1, ASB4,
ATP8B3, ATXN2, ATXN3L, C22orf46P, CACNB1, CACNG2, CALD1, CCDC144A, CCDC86, CCHCR1, CCL1, CCNA1, CEBPA, CENPQ, CERT1, CIC, CNOT4, COL13A1, CRKL, CTNNA1, CTRL, CUX2, CYCS, CYP11B2, DARS1,
DCAF17, DENR, DIAPH2-AS1, DIAPH3, DMRT1, DMWD, DNAH2, DNAJC15, DOCK3, DOT1L, DPEP1, EDDM3A, EFCAB6, EIF3E, EIF4E2, ENTREP2, EPCAM, EXTL3, FAABTP, FAM106A, FAM120C, FAM193B, FANCA, FBXL14, FGF22,
FKBP15, FKRP, FLRT1, FOXH1, FOXL1, FOXO1, FRK, FSHR, FUT9, GABRR1, GAD2, GCM2, GFM1, GGA1, GID4, GNAT2, GNL3LP1, GP5, GPN2, GPR37L1, GPR85, GRIP1, GTF2F1, GUCY1A2, HCG26,
HCG4B, HCP5, HECA, HIF3A, HR44, HRC, HTR1A, IFNA16, IFNA2, IFNA21, IFNA5, IFNA6, IFNW1, IFT57, IGF2R, IKBKB, ING3, INTS9, IRX4, ITGA8, IVD, KCNA4, KCNMB3, KCNV1, KDM2A,
KHDC4, KIF26B, KIR3DS1, KLHL20, KLHL27, KNL1, KRR1, KRT12, KRTAP2-4, KRTAP9-9, LAS1L, LINC00574, LOC100131298, LOC100272228, LOC100506571, LOC389906, LOC51145, LOC647070, LOC80054, LRRC14, MAGEB3, MAGIX, MAP3K20, MAP7D1, MAPK4,
MAPK8IP1, MEAK7, MEF2D, MGC2889, MIP, MLF2, MLNR, MMP11, MRPS10, MRTFA, MTMR7, MTRF1L, MYBBP1A, MYCL, MYO9A, MYOG, MYT1L, NAA60, NAG18, NCDN, NCLN, NFE2L1, NKRF, NOTCH1, NOX3,
NPDC1, NPHP1, NTNG1, NUBPL, NUFIP1, OPRM1, OR12D3, OR2B2, OR2B6, OR2J3, OR3A1, OR7C1, OR7E87P, OSBPL2, P2RY10, PABPC4, PALLD, PAPOLB, PATJ, PCDH11Y, PCDHGB6, PDE12, PHF3, PLA2G10, PMS2P3,
PNLIP, POFUT2, POM121L2, POPDC2, POU4F3, PPBPP2, PPFIA2, PPP4R2, PRKN, PRMT2IP, PRO2964, PRPF6, PRR14, PURG, RAB9BP1, RARS2, RBM12B, RBMY2FP, RFPL3S, RGS14, RNF17, RNF32, RNPEPL1, RPL23AP7, RPL39L,
RPS15, RRH, SCT, SEC31B, SFSWAP, SH2B1, SHANK2, SLC2A11, SLC35E1, SLC4A10, SLC4A5, SLC9A5, SNRNP70, SNX1, SOX12, SP4, SPAM1, SPATA31F2P, SPG21, SPIDR, SPRYD7, SSBP1, ST8SIA2, TAS2R16, TAS2R3,
TASL, TBX1, TBXA2R, TCHH, TCL1A, TCL1B, TECPR2, TEX41, THPO, THTPA, TIMM44, TMEM144, TMEM209, TMOD2, TNFSF4, TNPO3, TNRC6B, TOP3B, TREX1, TRPC5, TSPYL2, TTLL5, TTYH1, TXNIP, ULK4,
UNC5C, USP29, VEZT, VPS53, WBP4, WDR41, WHR1, ZFTRAF1, ZIC4, ZNF197, ZNF205, ZNF214, ZNF234, ZNF292, ZNF391, ZNF41, ZNF493, ZNF668, ZNF674, ZNF768, ZNF79, ZNF81, ZNHIT6, ZSCAN2, ZXDB

Down-regulated or lower (300):
ABCC6, ABCC8, ACADVL, ACSL6, ACTL6B, ACTR1B, ADAM20, ADCK2, ADCY10, ADCY2, ADD2, ALOX12, ANGPT4, ANK1, ANXA2P1, AOX1, AQP7, ARMC6, ARPC5L, ASTE1, AVL9, B3GNT1, B3GNT4, BABAM2, BLVRA,
BNIP1, BPY2, BTN1A1, C11orf58, C14ORF56, C16orf95, C22orf31, C9orf78, CATSPERZ, CCL13, CD160, CD1A, CD28, CDC42EP4, CFAP410, CHRNB3, CLDN11, CLDN15, CLEC1A, CLSPN, CMA1, CNBP, CNGA3, CNOT1, COPS5,
CORO2A, COX10, CPN2, CRADD, CRYBA1, CSF2RA, CSH1, CSHL1, CTCF, CTNNA3, CTPS2, CUL1, CYB561, CYP4F12, DALRD3, DCP2, DHTKD1, DICER1, DNAJA1, DNAJC22, DNAJC24, DNM1, DNM1L, DOLPP1, DPY19L1P1,
DR1, DRG2, DYRK1A, EDA2R, EEF1E1, EEF1G, EHD1, EIF4EBP1, EIF4EBP2, EMP2, EPHA1, ESRRG, FAM168A, FBP2, FEV, FLT3LG, FOXJ3, FOXO4, FOXRED2, FZR1, GABRB2, GFI1B, GFOD2, GH1, GLE1,
GLG1, GMIP, GNAO1, GNE, GNG12, GNPAT, GNRH1, GPR52, GRTP1, GSTM4, GUCA1B, H1-1, H2AC13, H2AC14, H2AX, H3C3, HADHA, HDGF, HIF1A, HK1, HLA-DQB1, HLCS, HNF1A, HOXA6, HOXC8,
HOXD12, HSPA14, HTR1D, IFT52, IHH, ILKAP, INO80D, ITGAE, ITGB3BP, ITSN1, KDM8, KLHDC8A, KRT83, KRT85, KYAT3, LDHAL6B, LIM2, LIMK1, LIN7A, LINC00339, LLGL1, LMTK2, LOC100507284, LRP10, MAP3K9,
MCF2L, MCM10, MCM6, MIPEP, MIR622, MNAT1, MSX2, MVB12B, MYO19, N4BP2L1, NBL1, NDFIP1, NEMP1, NOCT, NR3C1, NUCB2, NUDT6, NUP160, NUP210, NUP85, OGFRL1, OLR1, OR1A1, OR3A2, OTULINL,
P2RY6, PACC1, PALB2, PAX7, PCBP1, PCDHGA11, PCIF1, PCNA, PEX1, PHKA2, PICALM, PLA2G3, POLE, PPP2R5A, PPP2R5B, PRKAA1, PRKAA2, PRKCA, PROSER1, PRPF8, PRPS1L1, PRSS22, PSMB1, PSMB8, PSMD1,
PTDSS1, PTPN12, PUS3, PYGL, PYY2, QSER1, RAB3A, RAB3IL1, RALB, RBM12B-AS1, RBM15, RDX, RFC2, RGS6, RIMS1, RNF123, RNFT2, RPA2, RPAIN, RPLP2, RPS6KA1, RWDD2B, S100A5, S1PR2, SCMH1,
SEMA4G, SEPTIN7, SFI1, SH3BP1, SHARPIN, SIPA1, SKP2, SLC19A3, SLC22A14, SLC24A1, SLC25A24, SLC2A8, SLC35D2, SLC5A5, SLC9D1, SNCG, SNRNP27, SNTB2, SPATS2L, SPTB, SPX, SRD5A1, SRR, SSX5, STAC,
STAG1, STAMBP, STEAP3, STK24, STK25, STUB1, STX2, SUMO2, SUMO3, SUZ12, SYNGR4, SYP, SZRD1, TBX6, TFPI, TIMM10B, TK2, TMEM100, TMEM176A, TOM1, TOP3A, TPSD1, TRDMT1, TRIM14, TRPC7,
TSPAN4, TUBB7P, TUG1, TWF2, TXNDC15, TXNDC9, TYRO3, UBXN4, UCHL5, UCP3, UFSP2, URB2, USP19, UTRN, VIPR2, VPS4A, VPS54, WNT11, ZBTB14, ZDHHC18, ZDHHC8BP, ZFR, ZNF518A, ZNF671, ZZZ3
